Organism: Homo sapiens
Source: Harmonizome dataset LINCS L1000 CMAP CRISPR Knockout Consensus Signatures
Set type: gene perturbation
Association: gene-gene associations by differential expression of gene A following perturbation of gene B
Measurement: gene expression by L1000 assay

Increased expression (250):
HSPB8, HSPA1A, ADIRF, GOLGA8A, RGS5, COL14A1, PROM1, FHL1, CCN2, CFD, NFATC3, SCGB2A2, SGK1, ALDH1A1, MTCL1, FABP4, SYNM, EEF1A2, CRYAB, NFIB, PLCB4, TLR4, TENT5A, BMP2, MCAM,
PTGER4, DPYSL2, MGLL, FIS1, NOTCH2NLA, SCGB1D2, TBX3, SLC39A6, MYOF, ACTA1, CXCL2, GRK5, STAT6, SLC38A1, INSR, ZNF423, PCSK5, COL4A3, ARHGAP29, SYNE1, KLHL41, SMAD7, PNISR, CLU, KRT18,
IRS1, TPD52, GAREM1, GOLGA8H, AMOTL2, RASA4, APOD, CARD10, MFAP4, KBTBD11, CAV1, PALLD, EFR3A, LPCAT1, NARS1, VWF, GATA6, IRS2, IFI27, KCNJ16, CTSZ, PRRC2C, AKR1C3, SIK1, PPFIA1,
AKAP8, MYH11, ADGRG2, UPF3A, TTN, CHD7, GNG11, G0S2, TJP2, ALCAM, IL6, ZBTB35, HNRNPA1, TMEM176B, OGT, TGM2, HECA, APOLD1, SETBP1, PAPSS2, ACKR1, CDKN1A, SEMA6A, ANKRD1, FGF13,
TSC22D2, TACSTD2, CHRDL1, EIF5B, ZNF532, HNRNPA2B1, NFASC, TNNC1, HIP1R, NTRK2, SLC24A3, RUFY2, GOLM1, TAX1BP1, CDV3, BTG1, ADGRG6, ELAPOR1, ARL4A, SIRPA, DPT, DUSP4, ZFC3H1, CCNA2, KIF14,
TNS1, LGALS1, EDN1, MYL2, RBM26, RHOB, OGN, DKK1, ACTC1, SPINK1, SACS, DYNC1LI2, FNDC3B, STC2, EHD3, ARFGEF2, DUSP3, TFF3, SFRP1, TMCC1, PSMD11, DUSP5, MID1, RABEP2, NT5C2,
JMJD1C, ZNF217, RAB2A, ACSL1, ENTREP1, CUX1, PAX5, SOX4, RND3, TMEM243, CHD9, HSPH1, RBM47, TM9SF3, HBEGF, MAGEA12, ZBTB20, SAMD4A, CPT1A, LDB3, JAK1, PNN, TBL1XR1, VEGFD, NRCAM,
DYNLL1, LONP2, HMOX1, SYT1, TLE4, AKAP12, MYC, MICAL1, FILIP1L, NR2F2, LUC7L3, PROCR, S100A11, ANO1, UPP1, TNNC2, CTBP2, MN1, TAGLN, ELAC2, TTC39A, ZC3HAV1, NKTR, VPS28, TOB1,
SPAG9, DDX3X, FGFR1, TIMP1, LIMCH1, FOXO3, ID2, MGP, DOCK9, IRAK1, TSPAN8, MATN2, KLF2, LAMB1, DNAJC2, NES, ADH1B, EPB41L3, HMBOX1, DKFZP586I1420, PRSS3, SLC2A6, IGF1, SPTBN1, DUSP7,
MAGEA3, VPS13C, OLFM1, SLTM, WIPI1, CXCL5, SMARCC2, CXCL1, EIF4G1, PLAAT3, NAV2, AQP1, PLA1A, PTCH1, ANKS1A, MYBPC1, ENTPD4, ATP1B3, MYH2, CDK5RAP3, ATP9A, ATP1A2, SCUBE2, BEX1, TM4SF1

Decreased expression (250):
SSBP2, NVL, HS2ST1, DNAJA3, IFITM1, S100A2, BPHL, CHI3L1, TMEM158, CLEC2B, DDX11, AK4, IFITM3, H1-2, CAMK2N1, CD59, S100A9, MMP9, PECR, ENO2, ARPP19, LST1, FLOT1, SELENOP, NRGN,
TNFSF10, THY1, PRKAR2B, IGFBP2, IDO1, INHBB, SAR1B, CD2, DENND2B, CYBRD1, GBP1, TREM1, LYRM4, POLR2G, IFITM2, MSMO1, AKR7A3, MAL, PAFAH1B3, ITGAE, TMEM14B, PLBD1, HOXB2, POLR2L, KLHDC3,
NIBAN1, GJA1, PLAAT4, IFRD2, LOX, TM7SF2, TPM4, BIRC5, POLR2I, TNFSF4, H2AC25, P4HA1, GSTO1, KLK7, DIRAS3, CSTA, FAM162A, NMU, MT3, CD48, SELENOF, CLTB, AKR7A2, CA12, SPTSSA,
CLEC7A, CXCL10, PAM16, GANAB, CXADR, COL18A1, KYNU, PSMD8, PKM, RGS1, CNIH1, FCER1A, RNF5, LSM2, DCUN1D4, FST, SELENOW, GYPC, KRT6A, CDKN2C, TMEM45A, KRT10, SV2A, PITX1, PHLDA2,
ECI2, ELP5, NRN1, RGCC, CD52, PF4, DCK, TMEM126B, FCMR, ENO1, RGS10, FGGY, LCP2, CREBL2, BIN2, HTRA1, MARCKSL1, EIF3I, PIH1D1, SIVA1, SERPINI1, GLUL, SPINK5, ARRB2, MEN1,
ACOX2, IFI44L, MME, FCGBP, PRMT1, IFI44, KRT6B, MPC2, SIRT3, ITGB3BP, NDUFB5, CD86, CCNB1IP1, SPRY1, KRT5, SDHAF1, CYP17A1, POLB, LCN2, RHOC, MMP12, COPS4, IL2RB, CZIB, CD300A,
HSD17B8, EVI2A, NXT1, CAPZB, GTPBP8, IFT46, TMEM38B, BLVRB, FCGR2A, FMO5, MAGT1, ALDOA, RAB25, F12, TMEM59, APOBEC3G, RPP40, MRPL49, HPGDS, MRPL57, DBP, APOC1, AGPAT1, ADM, LAPTM5,
DEAF1, CTBS, CEL, PITPNC1, ACSS3, TIMM8B, CLC, S100A7, SLC1A3, LSP1, EIF4EBP1, TRAPPC3, COPS7A, COL1A2, PLAT, CA14, CA2, MMP11, PPBP, CHST2, MRPL17, BCL7C, DSP, PITX3, RNASE6,
SNRPD2, COLEC12, ACOT13, VSNL1, MPHOSPH6, ZFP36L1, DHCR24, CASP1, AKR1A1, MED28, MCUB, CCKBR, CXCL9, ATP5F1C, APOC2, DLEU1, TIPRL, ASGR2, HBD, NQO2, IL2RG, PTTG1, PPT1, ASH2L, HLA-B,
GPC1, AP2S1, NTS, DHPS, BTG3, CD3E, SELL, KLK8, ADORA2B, OSBPL3, NPM3, LPAR6, PPIE, ERCC8, ARPC5, STAT5B, COX6B1, LRRC15, LORICRIN, HOPX, TREM2, EYA2, SERPINH1, TMEM258, RUBCNL

Gene list: ETS2
v-ets avian erythroblastosis virus E26 oncogene homolog 2. This gene encodes a transcription factor which regulates genes involved in development and apoptosis. The encoded protein is also a protooncogene and shown to be involved in regulation of telomerase. A pseudogene of this gene is located on the X chromosome. Alternative splicing results in multiple transcript variants. [provided by RefSeq, Jan 2012] (NCBI Entrez Gene Database, 2114)
Link: https://ncbi.nlm.nih.gov/gene/2114
